Set: STK11 KNOCKOUT MOUSE GSE34866 SAMPLE 2016
Species: Mus musculus
Database: KEA3, kinase perturbations GEO library
Content: genes that change after a single kinase is perturbed (GEO study)

Genes (359):
A1bg, Acvr1c, Adam7, Adamts2, Adamtsl4, Adcy8, Adh7, Adm, Agbl2, Ahrr, Ak5, Aldh1a3, Aldh3a1, Aldoc, Amigo2, Angpt1, Angptl7, Ankrd29, Ankrd34b, Ankrd37, Ankrd55, Anxa1, Anxa8, Aqp1, Arc,
Arhgdib, Arhgef17, Ark2c, Arl6ip1, Aspa, Atf7ip2, Atg9b, Atp2b3, Avil, Avpr1a, Bmp2, Bmp3, Bmp6, Bmpr1b, Brdt, Bsn, C1qtnf1, Cacnb3, Cadm2, Calcrl, Camk1d, Camkk1, Cav1, Cavin2, Cavin3,
Cbr3, Ccdc3, Ccl22, Ccn3, Ccn4, Cd109, Cd80, Cdc20b, Cdh19, Cercam, Chit1, Chst1, Clec1a, Cngb1, Col4a5, Col4a6, Colec12, Coro2a, Cpa6, Cpne8, Crabp2, Crip1, Crip2, Crlf1, AIM1,
Csad, Csnk1g3, Cttnbp2, Cyp1a1, Cyp2r1, Dbp, Def6, Dhrs3, Dhx34, Dhx58, Dio2, Dlx1, Dlx2, Dmp1, Dpp7, Dusp1, Dusp10, Dynlt4, Egfr, Egr1, Emb, Emilin2, Emp1, Eno2, Ephx1,
Ephx2, Eps8l2, Ero1a, Espnl, Evc, Evc2, Exosc2, Eya1, Fap, Fbln7, Fbn1, Fcrla, Fetub, Fezf1, Fmnl1, Fmo3, Fn1, Folh1, Fos, Foxa2, Frzb, Fst, Gabra1, Galnt13, Gas2,
Gbe1, Gbp6, Gcnt1, Gcnt3, Gdf15, Gfra4, Gipc2, Gjb5, Gldn, Glis1, Glis2, Glt8d2, Gpc4, Gpnmb, Gpr176, Gpr55, Gpx7, Grpr, Gsdmd, Gstm1, Gstm3, Gsto1, Gsto2, Guca1a, Hacd4,
Hao1, Hapln1, Hck, Hdac9, Hey1, HLA-G, Hlf, Hopx, Hpse, Hsd3b7, Hspa12b, Htra1, Htra4, Hyal1, Icam5, Id2, Ifi204, Ifih1, Igfbp6, Il17a, Il17rb, Il20ra, Insig1, Insm1, Irs4,
Isyna1, Itgb4, Itgb7, Itgbl1, Itih5, Kazald1, Kcnab2, Kcnh5, Kcnk6, Kcnt2, Kctd17, KIAA1614, Kif6, Kir3dl2, Klhl13, Krt13, Krt20, Lama5, Lamc2, Larp6, Lepr, Lgals3, Lgals7, Lgi3, Lhx9,
Lipn, Lox, Loxl4, Lpar2, Lrp1b, Lrrc34, Lrrc56, Ltbp2, Ltc4s, Luzp2, Lynx1, Mab21l1, Maff, Mamdc2, Mapk13, Mark1, Mccc2, Mcf2, Meig1, Mertk, Mettl27, Mfge8, Mgst3, Mme, Mmp16,
Msln, Myo5c, Naaladl2, Nap1l2, Ndrg4, Neto2, Nkx3-2, Nlrc3, Nmi, Nppb, Nppc, Nqo1, Nrgn, Nrk, Nrn1, Ogn, Olfml2b, Omd, Osmr, Osr1, Osr2, P3h2, P3h3, Padi4, Pcdh20,
Pcdh9, Pcdhga3, Pcsk9, Pde6a, Pdgfrb, Pdk1, Pdzrn4, Peli2, Peli3, Per3, Perp, Pfn2, Pgm2, Phex, Pi15, Pkp3, Plch1, Plpp3, Plxdc1, Pmm1, Pou2af1, Psrc1, Ptger1, Ptger2, Ptgfr,
Pygl, Qpct, Rab3b, Ranbp3l, Rarres1, Rhd, Rida, Rnf144b, Rsph1, S100a7a, Scg5, Scpep1, Scrn1, Scube3, Sema3b, Sema5a, Serpina12, Serpinb8, Sh2d4a, Sh3gl3, Sigirr, Slc16a11, Slc16a3, Slc16a4, Slc1a3,
Slc1a5, Slc2a6, Slc49a3, Slc5a3, Slc6a14, Slc9a2, Snai2, Sncg, Sord, Sparcl1, Speg, Spn, Spon2, Spp1, Stac2, Stc2, Stmn2, Sucnr1, Syce2, Syngr1, Tac1, Tamalin, Tbc1d30, Tef, Tekt2,
Tgfbr3, Thbd, Thrb, Tll1, Tmeff2, Tmem119, Tmem143, Tmem45a, Tmem53, Tmem71, Tmlhe, Tmprss11d, Tnfrsf11b, Tnfrsf14, Trib1, Tspan5, Tspan9, Tubb3, Uap1l1, Ube2u, Vasn, Vax2, Vcam1, Vldlr, Vnn1,
Vtcn1, Wnt10a, Wnt10b, Wwc1, Xaf1, Xdh, Xkr5, Zmynd10, Zyg11a
